CPC014 VCAP 6H-BRD-A80960055-10.0
Homo sapiens, Enrichr library LINCS L1000 Chem Pert

Set type: genes differentially expressed after treatment with a drug or compound
Resource: https://clue.io/

Up-regulated or higher (33):
ADAMTS8, APOE, ARHGAP19, ARHGAP22, BSPRY, C11orf71, CD44, COL4A3, DICER1, DLEC1, ESR1, FGF14, GAPDH, HSPH1, KRIT1, LMO4, LSM14A, MARS1, MELK, NPR2, NPRL3, PAGR1, PHGDH, QTRT1, RASGRF1,
SOS2, SRCAP, TCERG1, TCF20, TEAD3, TNFRSF11B, UGDH, ZNF586

Down-regulated or lower (9):
- EHBP1 (EH domain binding protein 1)
- ANKRD12 (ankyrin repeat domain 12)
- GSTZ1 (glutathione S-transferase zeta 1)
- CLN3 (CLN3 lysosomal/endosomal transmembrane protein, battenin)
- APOA1 (apolipoprotein A1)
- COPB2 (coat protein complex I subunit beta 2)
- CD81 (CD81 molecule)
- NRG1 (neuregulin 1)
- CREB1 (cAMP responsive element binding protein 1)
